Gene set: NIPSNAP2
Organism: Homo sapiens
Source: Harmonizome dataset CM4AI KOLF21J CRISPRi Gene Perturbation Atlas
Set type: gene perturbation
Association: gene-gene perturbation associations by differential expression of gene A following perturbation of gene B
Measurement: gene expression by RNA-seq
nipsnap homolog 2 (NCBI Entrez Gene Database, 2631)

Increased expression (247):
OR2AT4, IMPG2, TBC1D3L, CTXN2, LRP2, PRSS36, WNT9B, PCDHA13, C22orf42, EXOC3L1, GPR26, MAMLD1, PSKH2, AGXT2, CTSE, GP1BB, DNAH10, AKR1B15, ACOT12, FAM81B, NACA2, CYP2A13, OR56B2, MMP20, SIX3,
ALDH8A1, NSG2, MS4A4E, RSPO1, LYVE1, TMEM176B, GJB1, MYBPC3, KNG1, BSND, ZNF467, KRT24, MGAM2, TEX13B, CAMP, NRAP, RSPO3, TBATA, SPAG8, ATOH8, ATOH7, TAS2R13, OIT3, ITIH6, NMUR1,
LBX2, COL15A1, S100A9, SLC30A4, PBOV1, TRPV5, ADAMTSL5, TPSD1, SMIM5, GMNC, COPZ2, SPAG6, SPATA31F3, GMCL2, CFAP65, ADGRG3, OR2T8, OTOR, FOXC2, MOV10L1, GPR132, PLD4, CABCOCO1, CIROP, SPMIP7,
EPCIP, C17orf113, LOC124904411, IHO1, H1-8, CBY2, GARIN1A, H2BC3, RECQL5, CCR9, C6orf118, HBA2, TAS2R5, CCN5, HLX, PLEKHG7, SLC6A18, SRMS, PDE6A, LRRD1, GAGE2A, ACTL10, C1QTNF8, C1QL3, IL6,
MEOX1, ANXA13, IL31RA, CHRD, PCDHB11, ARL5C, SLC6A1, WFDC9, KRT15, PPP1R14C, C8orf89, CMTM5, CEACAM16, SHOX2, PROK1, TSPAN32, TTC16, ACSM5, CALHM1, SLITRK1, GREB1L, PXT1, TEX19, HGFAC, FOXP2,
PAGE4, PRM1, CBX8, NUPR1, ADAMDEC1, WNT7B, MAMDC4, DNTT, CYP8B1, IL10, ZNF132, PALMD, SEC14L3, PCDHGB4, HK3, IL10RA, REG1A, FOXP3, GPRC6A, TEX36, TNFSF15, ISX, CASQ1, FOXG1, GOLGA8N,
NLRP6, CFP, CFB, NLRP11, CHST5, NR2F2, HEPACAM, SERPINB5, CRYBA1, FGR, FGF17, PAGE2B, OCM, ITGA10, SOSTDC1, ZIM2, DLX5, OR4D1, DUOXA1, CETP, DNAJC1, MDH2, SPON2, C2CD3, OCRL,
CCDC28B, TGFB2, DNA2, FAM120B, COL6A2, C3orf70, GABRG2, SYS1, TMEM50B, WDR49, KLHL11, OR9H1, RHEX, CACNG7, ANKRD10, MARK1, NKX1-2, RAB4A, SYCE1L, CRLF3, TMC6, BOLL, FAM228A, LY6G5C, HASPIN,
MOG, RPS21-DT, HGF, MAF, PTX3, SNX31, HYAL2, KIF2A, GET1, ADAMTS5, FRG1, TNFAIP1, TPRA1, ZNF658, ADD1, SRSF3, CLDN1, PPP6R3, MAP2, BAIAP2L1, PLEKHJ1, EIF4G3, FJX1, NAGLU, TRIM72,
METTL25, ATAD1, NAA60, SBF1, KLHL28, SCOC, PPP2R3A, GPR37, DUSP16, STK38L, TNFAIP8, RPL21, SEPTIN9, FBXO24, UTP25, TAFA4, TTPAL, WWP2, SLCO5A1, TBPL1, COG1, H6PD

Decreased expression (124):
- CCDC71 (coiled-coil domain containing 71)
- TEPSIN (TEPSIN adaptor related protein complex 4 accessory protein)
- SERPINI2 (serpin family I member 2)
- RGS11 (regulator of G protein signaling 11)
- PROC (protein C, inactivator of coagulation factors Va and VIIIa)
- C2CD2L (C2CD2 like)
- RAD51D (RAD51 paralog D)
- BRME1 (break repair meiotic recombinase recruitment factor 1)
- ABCG4 (ATP binding cassette subfamily G member 4)
- LRRC38 (leucine rich repeat containing 38)
- PARP15 (poly(ADP-ribose) polymerase family member 15)
- KCNH3 (potassium voltage-gated channel subfamily H member 3)
- CKM (creatine kinase, M-type)
- FOSB (FosB proto-oncogene, AP-1 transcription factor subunit)
- CSPG4 (chondroitin sulfate proteoglycan 4)
- NRTN (neurturin)
- LBP (lipopolysaccharide binding protein)
- HNF1B (HNF1 homeobox B)
- TAS1R1 (taste 1 receptor member 1)
- GSG1 (germ cell associated 1)
- TDRD1 (tudor domain containing 1)
- FAM153A (family with sequence similarity 153 member A)
- HLA-DPA1 (major histocompatibility complex, class II, DP alpha 1)
- BLOC1S3 (biogenesis of lysosomal organelles complex 1 subunit 3)
- DNAI2 (dynein axonemal intermediate chain 2)
- ASCL3 (achaete-scute family bHLH transcription factor 3)
- RASL10A (RAS like family 10 member A)
- CAPN11 (calpain 11)
- ODAPH (odontogenesis associated phosphoprotein)
- KLK11 (kallikrein related peptidase 11)
- AKR7A3 (aldo-keto reductase family 7 member A3)
- PFN4 (profilin family member 4)
- OLFML1 (olfactomedin like 1)
- EFCAB12 (EF-hand calcium binding domain 12)
- IL11 (interleukin 11)
- TYR (tyrosinase)
- LRRC26 (leucine rich repeat containing 26)
- CSNK2A2IP (casein kinase 2 subunit alpha' interacting protein)
- FMO2 (flavin containing dimethylaniline monoxygenase 2)
- ST6GALNAC5 (ST6 N-acetylgalactosaminide alpha-2,6-sialyltransferase 5)
- ZNF444 (zinc finger protein 444)
- SGCZ (sarcoglycan zeta)
- IGSF23 (immunoglobulin superfamily member 23)
- DPH6 (diphthamine biosynthesis 6)
- ALDH1L2 (aldehyde dehydrogenase 1 family member L2)
- POGK (pogo transposable element derived with KRAB domain)
- CDV3 (CDV3 homolog)
- ADAMTS8 (ADAM metallopeptidase with thrombospondin type 1 motif 8)
- ULK3 (unc-51 like kinase 3)
- EMILIN2 (elastin microfibril interfacer 2)
- CNP (2',3'-cyclic nucleotide 3' phosphodiesterase)
- FDFT1 (farnesyl-diphosphate farnesyltransferase 1)
- CRYBG3 (crystallin beta-gamma domain containing 3)
- MCOLN2 (mucolipin TRP cation channel 2)
- CDC20 (cell division cycle 20)
- MIOS (meiosis regulator for oocyte development)
- RNF13 (ring finger protein 13)
- WSCD1 (WSC domain sialate O sulfotransferase 1)
- GPATCH3 (G-patch domain containing 3)
- SGTB (small glutamine rich tetratricopeptide repeat co-chaperone beta)
- MAP7D2 (MAP7 domain containing 2)
- COASY (Coenzyme A synthase)
- KIFC1 (kinesin family member C1)
- MRO (maestro)
- ZNF101 (zinc finger protein 101)
- SH3GLB2 (SH3 domain containing GRB2 like, endophilin B2)
- ARHGEF11 (Rho guanine nucleotide exchange factor 11)
- METAP1 (methionyl aminopeptidase 1)
- CASS4 (Cas scaffold protein family member 4)
- MCOLN3 (mucolipin TRP cation channel 3)
- MICAL2 (microtubule associated monooxygenase, calponin and LIM domain containing 2)
- TYW2 (tRNA wybutosine-synthesizing protein 2)
- MBTD1 (mbt domain containing 1)
- ADORA1 (adenosine A1 receptor)
- ABI3BP (ABI family member 3 binding protein)
- HK2 (hexokinase 2)
- MYORG (myogenesis regulating glycosidase)
- FXYD5 (FXYD domain containing ion transport regulator 5)
- COX20 (cytochrome c oxidase assembly factor COX20)
- INPP5J (inositol polyphosphate-5-phosphatase J)
- PAK4 (p21 (RAC1) activated kinase 4)
- SLFN5 (schlafen family member 5)
- CTF1 (cardiotrophin 1)
- PITRM1 (pitrilysin metallopeptidase 1)
- IGFBP2 (insulin like growth factor binding protein 2)
- CTSC (cathepsin C)
- ECPAS (Ecm29 proteasome adaptor and scaffold)
- SLC25A17 (solute carrier family 25 member 17)
- GAR1 (GAR1 ribonucleoprotein)
- BTBD1 (BTB domain containing 1)
- AURKA (aurora kinase A)
- ZSCAN23 (zinc finger and SCAN domain containing 23)
- KIF1C (kinesin family member 1C)
- ZMYND19 (zinc finger MYND-type containing 19)
- ATP11C (ATPase phospholipid transporting 11C (ATP11C blood group))
- RRAS2 (RAS related 2)
- FBXO15 (F-box protein 15)
- SLC71A1 (solute carrier family 71 member 1)
- TENT5B (terminal nucleotidyltransferase 5B)
- ANKRD34B (ankyrin repeat domain 34B)
- UPK2 (uroplakin 2)
- ZNF629 (zinc finger protein 629)
- PTCH1 (patched 1)
- PRRG4 (proline rich and Gla domain 4)
- HNRNPA2B1 (heterogeneous nuclear ribonucleoprotein A2/B1)
- HMCN2 (hemicentin 2)
- ZNF718 (zinc finger protein 718)
- ZNF318 (zinc finger protein 318)
- SQLE (squalene epoxidase)
- TRNP1 (TMF1 regulated nuclear protein 1)
- PGM2 (phosphoglucomutase 2)
- NIPSNAP2 (nipsnap homolog 2)
- POLR2M (RNA polymerase II subunit M)
- PCDHGA6 (protocadherin gamma subfamily A, 6)
- ZNF680 (zinc finger protein 680)
- EPN2 (epsin 2)
- RFXANK (regulatory factor X associated ankyrin containing protein)
- SGTA (small glutamine rich tetratricopeptide repeat co-chaperone alpha)
- PAQR9 (progestin and adipoQ receptor family member 9)
- NOL3 (nucleolar protein 3)
- OCA2 (OCA2 melanosomal transmembrane protein)
- RNF181 (ring finger protein 181)
- PGAP3 (post-GPI attachment to proteins phospholipase 3)
- SESN2 (sestrin 2)
